# BRD-K05841284

Organism: Homo sapiens
Source: Harmonizome dataset LINCS L1000 CMAP Chemical Perturbation Consensus Signatures
Set type: small molecule perturbation
Association: gene-small molecule associations by differential expression of gene following small molecule perturbation
Measurement: gene expression by L1000 assay

Increased expression (488):
LIM2, S1PR2, OR2F2, AQP3, NIN, GPR25, GRIA4, MYH15, FN3K, SHH, NTN3, ZNF385D, DHFRP3, GPR32, GRIK1, TAS2R9, RAVER2, GLP2R, KL, BPESC1, ZNF34, NKX2-1, FCGR1A, XCR1, MROH9,
ATP11A, GALR2, SLC5A12, QPCTL, TBC1D30, BMP6, CNOT2, AGBL3, NEU2, NYX, TEX14, GYPE, CNTN6, WSCD1, BTBD7, SLC22A2, RBMXL2, NR5A1, FOXF2, TSKS, EPHX3, CCDC106, SNTG2, FAM110D, CD1E,
G6PC3, NLGN4Y, ADRA1B, ESM1, CCDC82, CD7, CT62, MCF2L2, IFNA2, LBX1, IRGC, AHSP, RNF17, CHRNE, LINC01587, KIAA1614, ADGB, ABHD14A, NALF1, OTOR, ATXN2L, BEAN1, NELL1, RNPS1, ZNF157,
MTMR10, DDO, MIA2, LINC02249, AIRE, TLL1, SLC47A1, MYCT1, TSPAN12, OR2J3, LPCAT1, SSTR5, SCTR, PPY2P, LDHAL6B, TUBB1, CLCA3P, ACP3, MAL, H2AP, VAMP5, ANKRD36BP2, FAM120C, GYPA, SLC25A31,
PCDHA10, SCAND1, CHIA, AQR, ESRRB, PDE6C, CCAR2, BRDT, CD160, SEZ6L, MMRN2, KCNV2, LRP1B, HOXD12, NEUROG3, TP53AIP1, SPICE1, PGK2, ZNF442, OPN1SW, CDY1, AMOT, RASIP1, CIT, MAST4,
APOL5, PDE12, TRPM3, GNRHR, RPA4, ARHGAP21, MORC1, ROM1, DKK4, ZNF571, CDH5, CSPG4, ZNF10, ADAM3A, BEX3, DBP, BTD, ADGRG1, MAN1B1, PRMT8, TNP2, RAG2, KLK12, CCDC70, TNN,
SLC22A6, SLC22A4, NAT8B, HOXA7, WDR25, KCNG2, NACAD, MOS, MAGEC3, KCNIP1, COG2, IFNW1, PTTG2, ARHGEF26, F2RL3, ADGRV1, SLC26A1, NMUR1, SSTR1, GUCY2F, TXK, GSC2, CCT8L2, TMX2, WRNIP1,
SIX5, ROS1, HIC1, CNGA3, SYCE1L, S1PR5, SLC9A2, PITPNM3, ETV3, KRT36, SCNN1D, H4C1, SPOCK2, POLG2, EMCN, NKX2-8, MAGEB3, ANGPT4, YWHAH-AS1, NECTIN1, CTAGE1, TXNRD2, MATN3, SPAM1, MPIG6B,
CPNE6, MMRN1, IRX5, VPS50, RAB40A, USP19, CYLC2, FSCN2, CABP5, KSR1, HHLA2, TRPC5, RFPL1, MPPED2, ACOXL, SLCO4C1, GCM2, SLC13A1, HEXA, DNAJA1, LINC00939, FSTL4, MYL1, ELOA2, HBD,
TMEM35A, PCDHGC3, MAPK8IP2, SPACA1, OR2B2, FGF8, LOC283683, MTARC1, PTPRE, CD1B, HCRT, HCRTR2, CA5A, UPK3A, GALR3, ACTR5, STXBP2, TEX13A, ZBTB10, MSX2, CANT1, TTTY15, MAPK4, TNFRSF10C, DNMT3L,
ZNF674, ADPGK, GPR176, MAGEB1, PDZRN4, TMED3, MCAM, GNRH2, PCBP3, TEK, ZNF234, CA10, YJU2, EPB42, ICAM2, LYZL6, BRAP, SLC4A8, DCAF1, AJAP1, TMEM115, GPR135, SOX1, SMIM2, ZNF81,
CPLANE1, SEMA3F, CADM4, SCRT1, FFAR3, NLGN1, NEUROD2, TUBB4B, OR2J2, FOXD3, CHRNA1, SLC7A9, ZNF468, OMP, SYTL2, LHX5, NTN1, THPO, CAPN9, SLC22A11, PCDHA6, ST8SIA5, NLGN3, PANK4, KRT3,
CDH15, IPPK, PAX3, NACA4P, TUBBP5, EGOT, FOXC2, PPP2R2B, CFAP46, CABP2, DRD4, PRKN, PPP1R37, ARR3, VSX1, BPNT1, ZBTB7C, GALR1, CDH16, ZSCAN2, SEMA3D, ERG, ZNF549, TBX4, UGT2A3,
GRIK4, KNL1, CCDC85C, ZNF205-AS1, MMP17, PIGQ, AMELX, RGS12, POLR3B, RANBP6, PART1, LRIT1, CSPG5, TLX3, KLHL18, PLEKHA5, NAGPA, POMT1, SCAF4, CEP70, CFAP43, KLK3, PLXNA2, MGAT4C, PTCRA,
SMG7-AS1, SLC49A3, KRT13, ZNF8, CTSW, NCR1, KCNAB1, KRT33A, LPAR4, CDIP1, ACSM1, TPH1, CHERP, NUDT15, RXFP3, TAOK2, FAM90A1, ARF1, GPR37L1, KLHL1, PKD2L2, NFRKB, UGGT1, SUSD5, RLN2,
CFAP68, PPBPP2, SOX18, SLC28A2, KCNJ15, KANSL1L, SLC35F5, RAB9BP1, PIN1P1, BRINP3, KCNK13, CFAP410, CHRNA4, MMP16, PRRG2, RHD, CCNB2, FBXO24, ADAM23, ABCB9, MTNAP1, SNCA, TAC1, KCNC2, TRHDE,
ZNF80, MLNR, TAS2R16, VHL, PUM3, ICAM4, UBQLN3, ABHD8, SYNGR4, ZNF407, VENTXP1, PYCR1, MPHOSPH9, MXD4, NPVF, XPA, TCF15, DOLPP1, ZNF45, SLC12A1, CDC14A, IL1RAPL1, MT4, TGS1, H3-4,
CHCHD7, MAML3, CLCN4, KIAA1549L, FCN1, PTPRD, IFNA8, KRT6A, IL1RN, LRP2, POU4F3, SEC14L4, ITGA8, MTRF1L, SRD5A3, ROGDI, PAPOLB, CAPRIN2, ABCD2, GP5, DOT1L, MLST8, SPOUT1, TRMT44, RHAG,
FOXE1, SLC12A4, CD9, H4C7, CCDC88C, CUBN, PTGDR2, MPZL2, ARMC9, CYSLTR1, PRDX2, AVPR2, ATOH1, TUBGCP5, CRYBA4, TPSD1, KRT37, TGFA, TXLNG, ART4, CDH9, NUFIP1, HS3ST3B1, SLC1A7, VSTM4,
P2RY1, DRICH1, DDX4, GNLY, DRD3, HNF4G, DISC1, ZFR2, MYO7B, BMP15, NARS1, DAPK3, ETV2

Decreased expression (200):
FGB, SYPL1, SDHB, FGA, FGG, THBS2, FGL1, CUL4B, ATP1B1, SAV1, HTATSF1, UGP2, CMPK1, CLIC4, NDUFV2, MACROH2A2, CYP26B1, MYRF, SMNDC1, SEPTIN11, PDE4DIP, SLC25A24, TM4SF4, WSB2, MMP19,
GAS1, EIF1B, IRS1, FADS1, TMEM248, TXNRD1, PRELID3B, AOX1, PCBD1, CPNE3, FCGR2B, EPS15, RRAS2, RPAP2, EHF, CLK2, APOH, SLCO4A1, EOLA2-DT, SEMA3C, MS4A1, RAP2C, BEX1, TWIST1, GLRX,
ACTR10, PLAGL1, HS2ST1, PCNP, TDO2, HP, SLC30A9, MCTS1, RNF141, UPF3B, CHTOP, GMFB, PTAFR, PPID, PPIEL, CCR5, SAMD9, UTP11, ARPC5, NRDC, CLEC2D, DENND6B, NCOA3, CP, H6PD,
BICC1, MAGEA3, CTBS, KYAT3, MPC2, TAB2, IVNS1ABP, TSPYL5, L3MBTL1, GRP, TMEM50A, CHMP1B, VSIG4, SLCO2B1, CEPT1, NDUFS1, CCDC90B, PSD3, NIT1, NUDT11, SYNE3, MUC5B, POPDC3, EIF3M, ZNF277,
TLR2, ARNT, CCDC30, RCAN1, ANKRD12, CYB5B, LTBP1, CFH, PTBP3, PTPN2, RPS19, CAMK2N1, SNAI2, PAPPA, CDK14, NUDT3, PTPN22, CYP1A2, MAD2L1, NSUN5P1, SAP30, ALCAM, SHFL, ACTR2, MRPS10,
UBE2A, HOXC11, ZIM2, FH, AK4, PLPP2, F5, CDH11, EBNA1BP2, CSNK2B, MYCBP, CRMP1, TCF4, GABBR1, CDC42SE1, TMEM156, DNAJC10, MARCHF1, ELK1, NR0B1, PLSCR1, ACYP2, ANKRD10, AMPD3, EPB41L2,
CHST4, PDCD2, EREG, PTGIS, PZP, CYB5R4, USP24, ARHGAP26, WASF2, CEBPB, PPIF, CALU, ADH1B, NCF2, IDS, EPOR, IRS2, AKAP11, ZFPM2, FOXN3, COL1A1, PRPF39, ZNF532, SSR3, NEAT1,
TM2D1, TMED10, PREP, NSD3, CASK, HOXB6, TEAD3, CLDN1, URI1, ENPP1, PLA2G2A, ZNF778, UBA6, ASCC1, CES1, MAVS, SETDB1, EFCAB14, GAGE1, JAK1, ZNF395, PTGER3, LARP7, MYB, DENND4B
